SOWAHC
Homo sapiens, Harmonizome dataset LINCS L1000 CMAP CRISPR Knockout Consensus Signatures

sosondowah ankyrin repeat domain family member C.  (NCBI Entrez Gene Database, 65124)

Link: https://ncbi.nlm.nih.gov/gene/65124
Set type: gene perturbation
Association: gene-gene associations by differential expression of gene A following perturbation of gene B
Measurement: gene expression by L1000 assay

Increased expression (249):
KRT19 NVL SCGB1D2 XIC SCGB2A1 IPO13 KRT8 DEGS1 TACSTD2 TES CTSD VTCN1 KRT7 PTK2B CDH1 CRABP2 NXN EPCAM JUP CXCL9 TFPI2 VEGFA STK26 SPINT2 PEG10
MBL2 SLC3A1 ZDHHC6 PLXNB2 ESR1 CTBP2 EML3 GPX3 DDAH1 HTRA1 CST6 AMIGO2 APMAP SLC39A8 LCN2 CD40 LDOC1 PLEKHM1 FIS1 NOTCH1 CLGN CLDN4 KRT14 TPSAB1 ARHGAP29
USP3 PLK2 KLK5 LITAF AHR PTK2 PERP DSP FOLR1 AKAP9 ADCY9 MAMLD1 IDO1 EXT1 CRISP3 PROM1 DKFZP586I1420 COBLL1 FUT1 ADAMTS1 OSBPL10 RIPK4 RBPMS VAV3 IKZF1
MEST CXCL1 SLC4A2 DDX39A SMAD7 GADD45A LAMB1 TMEM158 KMO RGS16 SNAI2 GALNT14 EHD3 ABHD17A ZBED2 TSPAN12 CXCL10 ISYNA1 ACTN4 FTH1 P3H2 H2BC5 TGFA CA12 ARHGAP35
PLAAT4 H1-2 DGKZ CDCP1 CXCL11 LY6E FEN1 KIAA0930 TMPRSS4 PPL STX3 CDH3 CAPN1 EHF PIK3CA DNMT3A DEPTOR PLAAT3 SCGB2A2 TIMP3 GAS6 CITED2 SSH1 LUM PRSS8
CROCCP2 FASN MMP7 NEAT1 RHOD SCNN1A OLFML2A LYN ZNF331 AP1M2 ASS1 PLA2G7 SMURF2 PTGER4 ARNT2 FLRT3 PRG2 G6PD GULP1 HOMER3 AKAP8L KDM6A KANK1 SOCS2 CLDN3
XCL1 FBXO28 AGAP1 LGALS2 AMOTL2 SDC1 TPD52L1 PLA2G4A SDC4 PPP1R15A ST18 GLA GPNMB MAPK8IP3 CTNND1 INHBA LGR4 SLC7A5 MAP7 MAP4K5 WASF1 MBTPS1 CELSR1 RAP2C MTRR
TLN1 HMGCS1 TRIB1 PIEZO1 MYBL1 HIRA PKM WDR26 STK38 CARD10 ATF7IP TENT4A VAMP8 TBC1D9B ADGRF5 ARMCX1 MYLIP B4GALT3 OTUB1 AMH UBA1 TBC1D9 FXYD2 ODC1 TNFRSF25
PHLDA2 NUP50 ZNF544 LTBP2 HOXC10 SLC27A6 COL4A6 PTGS2 BCAT2 IL6R PKP2 TPST2 TCTA ARHGEF18 BCHE NPTN DNMT1 ENPEP NAPA COL4A5 JMJD6 SNRNP70 RCAN2 NPR3 WT1
NUCB1 TNFRSF21 PPP1R14B KCNS3 ABCA2 AZGP1 HPGD NOTCH2NLA GPR87 GATA2 PICALM RAPSN SKIC2 RAP1GAP2 AGRN MLPH PDZK1IP1 GPR88 NCDN HLA-DQA1 NAA40 COL16A1 NPM3 TM7SF2

Decreased expression (250):
RPS4Y1, MYBPC1, COQ8A, EIF1AY, SYNGR3, SIRT3, FGFR3, SELENOP, FABP7, PITX3, NTRK2, USP7, NRN1, PCDH9, COL5A2, DLK1, MYO1C, TM4SF1, SPARC, UCHL1, MT1H, MT1X, MT1HL1, CHPT1, KDM5D,
LRRN3, BCAT1, HEY1, CEACAM5, PI3, SLN, DIRAS3, HSPD1, OXTR, VWF, TNNC1, FOXG1, AKR1B10, AK4, RNASET2, CCN2, MT1F, PTPRN2, A2M, ANXA1, COL1A2, TFF3, HOMER1, AQP4, LYZ,
LY96, TPM2, MT2A, AKAP7, MARCKS, BEX1, GGH, ME2, SRPX, CD59, PSAT1, SYNM, IFI44, MT1G, LY6D, LRRC17, GAPDH, FGFR1, DAXX, CH25H, ADPRM, TIMM9, VAMP5, LAPTM5, DKK3,
CD99, NIBAN1, DRC9, PKIA, TUBB2A, FGF13, WWTR1, CD302, ACTA1, DMAC2L, IFITM1, DDX11, SPAG16, GLUL, TRIM22, SPTBN1, ECI2, STEAP1, DPYSL3, UNC45A, MT1E, MUC5AC, SELL, POPDC3, S100A7,
ACTA2, PLA2G2A, FHL1, IFIT1, MYH10, COL3A1, LEF1, GAP43, EFEMP1, SPAG4, IFI44L, SSBP2, HERC5, F13A1, WIF1, MBD1, RGS10, NID1, ASH2L, EPHB2, SNX11, COX5B, ATP1A2, NEBL, TYRP1,
SPRR2B, PMP2, NRIP3, OAS1, ID3, AGT, SPINK5, TUBB2B, HSP90AA1, FKBP5, SLC7A11, ANOS1, DMD, MYL1, TREM1, RCAN1, GMFG, MGP, ACP6, PLTP, CAVIN2, FAR2, MYL2, SPARCL1, MMP12,
ITM2A, GSTA4, PADI2, SRPX2, PIP5K1B, CST3, SH3BGR, HBB, ARL5A, ERAP2, UQCRH, ESD, VIM, PTPRZ1, PRKCA, RBMS1, S1PR1, TXNDC9, SPRR1B, CRK, GPC3, TSPAN8, DES, SPRR1A, ALDH1A1,
HLA-DRA, ADH5, CSRP3, MAB21L2, ACTC1, GPM6A, DIO2, SLC25A12, GIMAP5, SORBS1, CHI3L2, CNN2, ZMAT3, TMEM100, MPP1, SUB1, ATP5PD, PLSCR1, UBE2E3, LRIG1, CD163, ROBO1, F2RL1, HAUS4, CLU,
RPL39L, LRRFIP1, ID1, ARHGEF6, CTSS, FH, RPP40, TM6SF1, PLBD1, IMPDH2, TTN, TPM3, CD53, C8orf33, MME, S100B, SRSF1, CPVL, MLF1, RBBP4, GABRB1, GYPC, AP1S2, NFIB, IDE,
AZIN1, SPRR3, PURA, IL6ST, JPT1, TFDP1, LYVE1, THBS4, ACOT7, BAALC, BHLHE41, GLUD2, RBM34, MSX1, ERGIC3, NMT2, GLOD4, CDCA4, MRPL19, COLEC12, SET, AIF1, GUCY2C, CDH2, JAM2
